BRD-K86948282
Homo sapiens, Harmonizome dataset LINCS L1000 CMAP Chemical Perturbation Consensus Signatures

Set type: small molecule perturbation
Association: gene-small molecule associations by differential expression of gene following small molecule perturbation
Measurement: gene expression by L1000 assay

Increased expression (7):
- NFATC3 (nuclear factor of activated T cells 3)
- NR3C1 (nuclear receptor subfamily 3 group C member 1)
- ESRP2 (epithelial splicing regulatory protein 2)
- CYP11B2 (cytochrome P450 family 11 subfamily B member 2)
- DCUN1D4 (defective in cullin neddylation 1 domain containing 4)
- ABAT (4-aminobutyrate aminotransferase)
- SCGB1D2 (secretoglobin family 1D member 2)

Decreased expression (8):
LSM5 NOX1 ACAT2 CHN1 GPA33 HOXB9 AMBN CDX1
